# Dapagliflozin ((2S)-1,2-propanediol, hydrate)_RPMI-7951

Organism: Homo sapiens
Source: Harmonizome dataset Tahoe Therapeutics Tahoe 100M Perturbation Atlas
Set type: drug perturbation
Association: gene-drug perturbation associations by differential expression of gene following drug perturbation
Measurement: gene expression by RNA-seq

Dapagliflozin ((2S)-1,2-propanediol, hydrate) perturbation in RPMI-7951 cell line (Tahoe Therapeutics)

Increased expression (100):
- FN1 (fibronectin 1)
- FNDC3B (fibronectin type III domain containing 3B)
- CD109 (CD109 molecule)
- PGK1 (phosphoglycerate kinase 1)
- LOXL2 (lysyl oxidase like 2)
- EXT1 (exostosin glycosyltransferase 1)
- PLOD2 (procollagen-lysine,2-oxoglutarate 5-dioxygenase 2)
- PDE4D (phosphodiesterase 4D)
- TRIO (trio Rho guanine nucleotide exchange factor)
- GNPDA1 (glucosamine-6-phosphate deaminase 1)
- JARID2 (jumonji and AT-rich interaction domain containing 2)
- PSD3 (pleckstrin and Sec7 domain containing 3)
- ERO1A (endoplasmic reticulum oxidoreductase 1 alpha)
- MYH9 (myosin heavy chain 9)
- ATP13A3 (ATPase 13A3)
- ZFP36L1 (ZFP36 like 1 zinc finger CCCH-type)
- SPTBN1 (spectrin beta, non-erythrocytic 1)
- HIF1A (hypoxia inducible factor 1 subunit alpha)
- ICAM1 (intercellular adhesion molecule 1)
- PCBP2 (poly(rC) binding protein 2)
- TMEM178B (transmembrane protein 178B)
- UBR5 (ubiquitin protein ligase E3 component n-recognin 5)
- MEF2A (myocyte enhancer factor 2A)
- FAM162A (family with sequence similarity 162 member A)
- TRAM2 (translocation associated membrane protein 2)
- ARHGAP35 (Rho GTPase activating protein 35)
- GRB10 (growth factor receptor bound protein 10)
- PCBP3 (poly(rC) binding protein 3)
- FAM13A (family with sequence similarity 13 member A)
- KIRREL1 (kirre like nephrin family adhesion molecule 1)
- MYOF (myoferlin)
- ADM (adrenomedullin)
- KMT2C (lysine methyltransferase 2C)
- EML5 (EMAP like 5)
- SNAP25 (synaptosome associated protein 25)
- MMP2 (matrix metallopeptidase 2)
- ESYT2 (extended synaptotagmin 2)
- MACF1 (microtubule actin crosslinking factor 1)
- LPP (LIM domain containing preferred translocation partner in lipoma)
- MLLT10 (MLLT10 histone lysine methyltransferase DOT1L cofactor)
- SPOCK1 (SPARC (osteonectin), cwcv and kazal like domains proteoglycan 1)
- PFKFB4 (6-phosphofructo-2-kinase/fructose-2,6-biphosphatase 4)
- COL1A2 (collagen type I alpha 2 chain)
- ZEB2 (zinc finger E-box binding homeobox 2)
- CADM1 (cell adhesion molecule 1)
- INSIG2 (insulin induced gene 2)
- LARP4B (La ribonucleoprotein 4B)
- ERRFI1 (ERBB receptor feedback inhibitor 1)
- CDH13 (cadherin 13)
- UGCG (UDP-glucose ceramide glucosyltransferase)
- RAD23B (RAD23 nucleotide excision repair protein B)
- SERPINE1 (serpin family E member 1)
- SAMD4A (sterile alpha motif domain containing 4A)
- P4HA1 (prolyl 4-hydroxylase subunit alpha 1)
- DLG1 (discs large MAGUK scaffold protein 1)
- PDK3 (pyruvate dehydrogenase kinase 3)
- REV3L (REV3 like, DNA directed polymerase zeta catalytic subunit)
- KDM3A (lysine demethylase 3A)
- YWHAQ (tyrosine 3-monooxygenase/tryptophan 5-monooxygenase activation protein theta)
- GLIS3 (GLIS family zinc finger 3)
- SOD2 (superoxide dismutase 2)
- FRMD6 (FERM domain containing 6)
- SLC2A1 (solute carrier family 2 member 1)
- SCD (stearoyl-CoA desaturase)
- HILPDA (hypoxia inducible lipid droplet associated)
- CORO1C (coronin 1C)
- WSB1 (WD repeat and SOCS box containing 1)
- FGFR1 (fibroblast growth factor receptor 1)
- CLIC4 (CLIC family member 4)
- DIP2C (DIP2 acetate--CoA ligase C (putative))
- PTPRG (protein tyrosine phosphatase receptor type G)
- ADAMTS6 (ADAM metallopeptidase with thrombospondin type 1 motif 6)
- ELL2 (elongation factor for RNA polymerase II 2)
- RAB8B (RAB8B, member RAS oncogene family)
- ABCA1 (ATP binding cassette subfamily A member 1)
- INHBA (inhibin subunit beta A)
- WNT5A (Wnt family member 5A)
- CTSB (cathepsin B)
- ARL4C (ARF like GTPase 4C)
- COL5A1 (collagen type V alpha 1 chain)
- TPM4 (tropomyosin 4)
- SAMD9 (sterile alpha motif domain containing 9)
- TENT5A (terminal nucleotidyltransferase 5A)
- CCNL1 (cyclin L1)
- PAG1 (phosphoprotein membrane anchor with glycosphingolipid microdomains 1)
- RNF213 (ring finger protein 213)
- INSIG1 (insulin induced gene 1)
- FAT1 (FAT atypical cadherin 1)
- CYLD (CYLD lysine 63 deubiquitinase)
- UBE2H (ubiquitin conjugating enzyme E2 H)
- XPO1 (exportin 1)
- ABI1 (abl interactor 1)
- COL6A2 (collagen type VI alpha 2 chain)
- CLIP4 (CAP-Gly domain containing linker protein family member 4)
- KCNMA1 (potassium calcium-activated channel subfamily M alpha 1)
- PFKP (phosphofructokinase, platelet)
- TOP2B (DNA topoisomerase II beta)
- ITPR1 (inositol 1,4,5-trisphosphate receptor type 1)
- SPAG9 (sperm associated antigen 9)
- ZC3HAV1 (zinc finger CCCH-type containing, antiviral 1)

Decreased expression (100):
VIM, GAPDH, MT2A, TMSB10, CD44, RPS27A, STC1, RPLP1, HSPA5, UBC, CXCL8, ASPH, DCBLD2, HLA-B, RPS6, FTL, RPL37A, SPARC, B2M, TFPI2, PKM, RPS19, PDIA3, RPS17, RPL35A,
RPS12, PABPC1, DOCK5, WWTR1, RPS21, FRMD4A, ZNFX1, RPS13, RHOA, CALU, PTMA, RPL26, RAB2A, HM13, TOP1, IER3, RPL23, RPS8, HMGA2, RPL30, TMEM158, CDCP1, ACTN4, RPL37, MBD5,
LOC112694756, IQCJ-SCHIP1, ZBTB20, PRRC2C, PNISR, CENPE, MYO9A, RRBP1, MAGI2, HDAC8, SCLT1, TPT1, RPS3, MTSS1, TPM1, RPLP2, RPL9, ZMYND8, NF1, MAP2K1, UBE3A, IFI44L, ACTG1, NPAS2, ATP1B3,
RAB22A, EIF4A1, RPL4, P4HB, SVIL, ANKRD12, RPL13A, PMP22, RPS16, SEC61G, RPL32, RPL12, EMP1, IFI16, SMC4, RPL11, RPL36, CBX3, RPS5, KPNA4, RBM25, TIMP1, SP100, ERC1, ESF1
